Organism: Homo sapiens
Source: Enrichr library LINCS L1000 CRISPR KO Consensus Sigs
Set type: genes differentially expressed after knockdown, knockout, mutation or overexpression of the named gene
Resource: https://maayanlab.cloud/sigcom-lincs/#/Download

Up-regulated or higher (245):
ACSL1, ACSL3, ADIRF, AKR1B1, AMIGO2, AMOTL2, APOC1, APOD, AREG, ARHGAP29, ARHGDIB, ARHGEF2, ARMCX3, ARMCX6, ARTN, ASS1, ATP2B1, BASP1, BAZ1A, BIK, BTG1, C1GALT1, CA12, CAST, CCN2,
CCNH, CD38, CD9, CDC42EP3, CDK17, CDK7, CDKN1A, CDS2, CHD1, CHORDC1, CKS2, CLEC11A, CMC2, CNOT4, CRYAB, CRYM, CSRP2, CSTA, CTBS, CTSD, CTSH, CXCL8, CYP1B1, CYP4B1, DAAM1,
DBI, DEFB1, DEPTOR, DNAJB1, DNAJB4, DNAJC2, DNM1L, DUSP14, DUSP5, DUSP7, ELF4, ELOVL1, ETF1, ETNK1, FADS3, FHL2, FOLR1, FRMD4B, FTH1, FXYD2, G0S2, GADD45A, GADD45B, GALNT1, GAS6,
GNL2, GOLT1B, GPR137B, GPRC5A, GSTP1, HACD2, HAUS3, HMGCS1, HMOX1, HOXC10, HOXC6, HSPA1A, HSPA4L, HSPH1, HTRA1, IDI1, IER5, IGLL1, IL1B, INHBA, INPP1, INTS13, IPO13, JMJD1C, KLK10,
KLK11, KLK5, KLK6, KLK7, KRT14, KRT15, KRT17, KRT23, KRT5, KRT7, LAMC2, LBH, LCN2, LGALS3, LRPAP1, LSM5, LTBP2, LTF, LY86, LY96, LYPLA1, MAGEA3, MAGEA6, MET, MME,
MMP9, MRPL18, MT1G, MT1X, MUC1, MYB, MYO5A, MYOF, NAT1, NEFH, NEU1, NKX3-1, NPC2, NPY, NRIP3, NT5E, NUP58, OFD1, OPN3, OSBPL10, OSBPL9, P2RX5, PABPC4, PDGFC, PELI1,
PFDN2, PHLDA2, PIP, PLA1A, PLAAT3, PLAAT4, PLK2, PPCS, PPP1R15A, PPP1R16B, PRKCI, PRPF4, PTEN, PTGDS, PTHLH, PTK2B, RABGGTB, RALA, RAP2B, RBM15, RELB, RIDA, RIT1, RLF, RND3,
RNF111, RNF19B, RNF6, RPS27L, RRAGC, RRAS2, RTCA, S100A11, S100A12, S100A2, S100A8, S100A9, SC5D, SCGB1D2, SCGB2A1, SCGB2A2, SCPEP1, SCUBE2, SERPINB2, SERPINE2, SGK1, SLC19A2, SLC2A1, SLC2A6, SLC30A1,
SLC31A2, SLC35D1, SLC35F2, SLC38A1, SLPI, SMURF2, SNAPC1, SRGN, STK17A, STK26, TACSTD2, TAX1BP3, TES, TGFA, TGIF1, TIMM22, TIPARP, TM4SF1, TMEM243, TNFAIP3, TNFRSF21, TPD52L1, TRAPPC6A, TRIM29, TRIM8,
TSC22D2, TSPYL5, TUBA4A, TUFT1, UCP2, UPP1, USP3, UTP11, VAV3, VDR, VPS4B, WT1, WTAP, YRDC, ZBED2, ZBTB11, ZC3H15, ZMAT3, ZMPSTE24, ZZZ3

Down-regulated or lower (245):
NELL2, FXYD6, PLN, HLA-DPB1, DDX17, NUCKS1, PAX6, SPINK5, SELENOP, INSM1, ADAM28, ALDOC, RPL10, ALDH1A2, ALDH3A2, RSAD2, NQO2, SRP9, HBB, CCT5, PSRC1, SLIT2, ACKR3, EHBP1, AP2M1,
MTUS1, CEACAM5, SDC2, RNASEH2A, HNRNPA3, SERPIND1, SERPINB6, PPP1CB, SUB1, SLC2A10, SI, FLOT2, DPYSL3, NFASC, MX2, PIP4K2B, DEK, IFI44L, P4HB, CTNNBIP1, TPI1, A2M, IFRD2, SLC6A8, AKR1B10,
COQ8A, ERAP2, APLP1, AURKB, TFPI, DLG3, GPC3, AGR2, ACTG2, HOPX, COL15A1, CALD1, HLA-B, ANP32A, PSMC3, CPVL, FCGBP, CHGA, MMP12, PPP3CB, ASPN, ANXA10, ENO2, TUBB2A, ALDH5A1,
ATP1A2, LGALS1, FHL1, GLO1, DMD, LMO3, COL4A5, ATP2B4, LIN28A, HDAC6, FXYD1, PRMT2, SPARC, ENO1, PDLIM3, GRIA2, CDCA3, LOX, SCD5, GASK1B, KLHDC3, CA9, DES, LAMA4, BTBD3,
COLEC12, ACSL5, C1R, PCK2, GALNT12, NR2F1, ZBTB20, PIH1D1, ANXA6, ADH1C, ATP9A, FMO2, CD302, BEX1, PTCH1, ABCA8, TRMT5, EPN2, TIMP3, DAPK1, TF, MOXD1, PLA2G2A, CD99, TFF1,
NDFIP1, SERPINA3, CASP10, PSIP1, TAF7, ACP6, PRDX2, PDGFRA, PTPRN2, CYP3A5, OIP5, DHRS3, MFAP2, C1RL, DFFA, GNAS, COL1A2, ASPM, TXNIP, WFDC1, HMGB1, TNNC1, TUBB2B, WFS1, ITIH2,
OPHN1, SRC, RPS4Y1, MFAP4, HLF, ECHDC2, ANG, BMP4, MMP3, CHEK2, PER3, P2RY14, MEIS2, JADE2, PIN1, HEY1, SRSF1, IL13RA2, STON1, SLCO4A1, EEF1A2, OLFM1, DHFR, APOA2, BCL2,
FOXM1, GK, B4GAT1, SLC2A4RG, BPHL, PITX1, XAF1, OAZ1, TSPAN8, DDIT4, FOXF2, SORBS1, PCGF2, PRMT1, SCG2, CPE, PCSK1, MSX1, CFI, BIRC5, SNX7, KIF1B, FABP7, NRN1, SMARCA1,
PMP22, SCAMP1, KLHL23, COPS7A, LPCAT1, HPGD, S100B, TUBB, ABHD17A, RCAN2, CADM1, KDM5D, NR1D2, ECI2, LRRN3, PCSK1N, NCAM1, CDC25B, WNT5A, RHOBTB3, FABP1, CCR5, DUOX2, ADH1B, FLOT1,
CCNB1, CSDE1, ASF1B, GSTA4, COPA, LTBP1, PBX1, GPM6A, RNF130, PCMTD2, SRSF6, GSTT1, CADPS2, PRRX1, PFKL, EPB41L3, KIF20A, REG3A, CBX7, CAPZB

Set: TMEM156
